Organism: Homo sapiens
Source: Harmonizome dataset NIBR DRUG-seq U2OS MoA Box Gene Expression Profiles
Set type: drug perturbation
Association: gene-drug perturbation associations by differential expression of gene following drug perturbation
Measurement: gene expression by RNA-seq

Increased expression (10):
VCX2 SCNN1A CST3 MT2A BEX2 RPS15 TMEM258 FBXW5 CAV1 MT1E

Decreased expression (5):
- TMSB4X (thymosin beta 4 X-linked)
- SELENOF (selenoprotein F)
- TPM1 (tropomyosin 1)
- ZKSCAN2 (zinc finger with KRAB and SCAN domains 2)
- B4GALT1 (beta-1,4-galactosyltransferase 1)

Gene list: BA-23-MC77_10uM
Dose=10uM, Oxcarbazepine, Sodium Channel Blockers targeting AQP4, SCN5A (Novartis, 34312)
Link: https://pubchem.ncbi.nlm.nih.gov/compound/34312
